Organism: Mus musculus (genes given as human orthologs)
Source: ChEA3 benchmark signatures
Content: genes that go down after a single transcription factor is knocked out, knocked down or overexpressed (GEO study)

Genes (215):
AADACL2, ABCA5, ACKR2, ADGRF2P, ADH1A, AGMO, ALAS2, ALDH4A1, ALOX12, ALOX5, ALOXE3, AMY1A, ANKRD12, ANKRD61, ARG1, ARRB1, ARSI, BHLHE40, BHLHE41, BPGM, CAMKK1, CAMKV, CCDC80, CD2, CD207,
CD3D, CD3E, CD3G, CD52, CD53, CD7, CD74, CD96, CDC14B, CDC25B, CDSN, CHEK1, CIART, CLMN, COL10A1, COL12A1, CORO1A, CRABP2, CRCT1, CRNDE, CSF1R, CST6, CTSS, CTSW, CXCR6,
CYP2G1P, DBP, DGKZ, DKKL1, DNASE1L3, DSC1, ELL3, ERICH5, FA2H, FAM171B, FCER1G, FLG2, FXYD5, GAS5, GEM, GNAO1, GNRH1, GPR155, GPR21, GSDMA, HAL, HELLS, HEXA, HOMER2, HPGDS,
IFFO2, IFNK, IGFBP5, IL15, IL18, INSYN2A, INTS6L, IRF4, ITGAE, ITK, ITPKB, IVL, KCNJ13, KCTD4, KLF12, KLK12, KLK7, KLRD1, KPRP, KRT23, KRT79, LAPTM5, LCE1B, LCE1C, LCP1,
LONRF1, LORICRIN, LRRN3, LRRTM2, LSP1, LY6G6C, MALAT1, MAP3K12, MAPRE2, MBOAT2, MIR103A2, MIR140, MIR186, MIR205, MIR23A, MIR23B, MIR24-1, MIR27A, MIR27B, MIR365A, MIR421, MIR9-1, MSANTD2, MSS51, MTHFD1L,
MTMR11, MTX3, NAALADL2, NEMP2, NGFR, NKG7, NPR3, NPY1R, NR1D1, NR1D2, NR2F6, ORC1, ORM1, P2RX2, PER2, PER3, PLA2G4F, PNISR, PP2D1, PRAM1, PRDM9, PRSS48, PTEN, PTPRC, RAB11FIP4,
RAB6B, RHEBL1, RNU7-1, RPS13, RSAD1, RUFY2, RUNX3, SCAI, SCARNA8, SCNN1A, SDR16C5, SDR9C7, SERPINA12, SLC16A4, SLC16A7, SLC25A27, SLC43A1, SLC6A6, SLC7A2, SLCO3A1, SLF1, SNCA, SNCG, SNORA28, SNORA30,
SNORA33, SNORA3A, SNORA41, SNORA52, SNORA69, SNORD22, SNORD33, SNORD34, SNORD35A, SNORD37, SNORD47, SNORD49B, SNORD53, SNORD57, SNORD87, SNRPF, SOAT1, SPACA6, SPINK5, SPRR4, SRGAP1, STARD5, STX19, SYTL2, TAF1D,
TEF, TMEM253, TMOD4, TRAT1, TRGV2, TRPM3, TSHZ2, TSPAN8, USP37, USP53, VIM, WFDC5, XCL1, ZBTB20, ZGRF1

Experiment: ARNTL KO MOUSE GSE27079 CREEDSID GENE 2710 DOWN
